Organism: Homo sapiens
Source: Enrichr library RummaGEO DrugPerturbations 2025
Set type: genes differentially expressed after treatment with a drug or compound
Resource: https://rummageo.com/

Up-regulated or higher (193):
ABL1, ADAMTS3, AHNAK2, ALDOB, ANGPTL2, ANKRD44, APOBEC3C, APOBEC3F, APOBEC3G, ARHGAP24, ARHGAP42, ARSL, ASAP3, ASCL1, ATP2B4, ATP9B, BCL9L, BMP7, C1QL4, C8orf48, CABYR, CADM1, CARHSP1, CCDC181, CCDC33,
CCNA1, CDKN2C, CGREF1, CHIC2, CHMP4C, CLCN5, CLSTN1, CLVS2, COL1A1, COL2A1, COL5A2, COL9A1, COTL1, CRACR2B, CSMD3, CSRNP3, CXXC4, DAAM1, DCAF12L2, DCHS1, DLX5, DMAC1, DMRTA2, DNAJC6, DYNC2H1,
ECHDC2, ELFN1, ELL3, ENPP2, EPHA10, ETNK2, FKBP14, FOXD3, FOXG1, FRMD4A, FZD10, GAD1, GADL1, GAP43, GATA3, GCNT4, GFM1, GLP1R, GRAP2, GRK5, GSDME, GSTM3, HDGFL2, HMSD, HOXD11,
HSD17B14, ID3, IGDCC4, INSIG1, KANK1, KCTD11, KIF1B, KLHL21, LGALSL, LHX5, LMBR1, LMO7, LNX1, LONRF2, LPIN3, LXN, MAGEA2B, MAGED2, MAGEH1, MAPK10, MAPK4, MFSD1, MPP2, MSANTD4, MSL3B,
MYO7A, NAP1L2, NEUROG2, NEXMIF, NINL, NME3, NR5A1, NRIP1, NRXN3, NTN3, NUB1, PANX2, PCDHAC2, PCDHB2, PCDHB3, PCDHB5, PCDHGA9, PCSK5, PFKFB2, PGM5, PGR, PITX2, PLAAT5, PLCB1, PLEKHG1,
PLXNC1, PPIC, PRUNE2, PTGR1, PTH1R, PTPDC1, PXMP2, RAB36, RCOR2, REEP2, RELN, RGS14, RGS9BP, RNASET2, RND2, RPS6KC1, RTN1, RTN3, S100A6, SALL3, SCN9A, SCUBE2, SELENOM, SEMA3C, SERPINF1,
SERTAD4, SHC2, SHISA3, SKIDA1, SLC18A3, SLC25A23, SLC35D2, SLC37A1, SLC44A5, SLC4A2, SLC6A16, SLC8A1, SLC9A5, SMARCA2, SMIM10L2B, SNX19, SPOCK1, STAP2, STRA6, TAFA5, TBCA, THBS3, TIGD7, TLX1, TLX3,
TMEM200B, TMEM35A, TMEM47, TMUB1, TNN, TPM2, TRIOBP, TRMT9B, USP51, VCAN, VPS13B, WASL, WNT5A, WWOX, ZFAND5, ZNF214, ZNF660, ZYG11A

Down-regulated or lower (201):
ANGPT1 CIMIP2C ZNF681 SEL1L3 TRIM25 TMEFF2 RTL8B PCDH20 ARHGAP4 MPP2 MMP12 RBM47 ABLIM1 GRID2 SH2B3 SNTB2 HAND2 STX17 POGK KCNH8 ACTG2 SPIN4 NCF1 MFAP2 ATP2A2
STX18 AUTS2 MSL2 MMP28 MYO5C TOGARAM1 PRRG4 LAYN FBXO10 FAM111A SLC30A6 TWIST2 RDH10 MYOCD COL25A1 LGSN HOXC11 LGALS8 ADAMTS9 SGK3 ENPP5 STAC TRPC4 CRYM IRX4
BUB1B-PAK6 ERRFI1 NCAM2 COL4A4 TANC1 FAM135B CD55 SLCO3A1 THY1 RAC2 HOXC10 SLC43A3 GPD2 NEDD4L IDO1 CIDEB PRICKLE1 DTX4 TNFRSF1A EHD2 SNTG2 TEX15 TCF12 MYOM1 CERS1
HPSE NEIL2 ZIC1 EMB TRIM36 SOHLH1 SPOCK3 ESPL1 CCKBR SFRP1 MFF ELL2 PLAC9 GPR37 ZNF841 PDE10A RBP4 RUNDC3B VSNL1 HCK UTRN ADRA2C SAMD9 KCNE3 JPH3
ADAP2 SFMBT2 PPP1R3C CYYR1 DDX60 CNTNAP2 TMEM132B TFR2 RNF10 GABRA5 IL17RB DOC2B CCNE1 FRMD4B TCEAL9 OSBPL10 ALX4 PAX9 TM7SF3 TSPAN12 TCEAL2 SEMA3D BTNL9 LIFR NRG1
LPL LRRC34 ARC B4GALNT3 NLRC5 ANKRD30B CLDN1 SLIT2 KCNH5 PYCARD SLC8B1 FGF12 H2AC11 AQP5 ARHGAP8 AHR ANKLE1 STS NALF1 TCEAL8 FAM124B SPOCK2 TRHDE SLITRK3 PLEKHA5
RIMS1 NSG1 IFITM2 TRIM58 CROT FMNL2 PYGL ADAMTS10 IL15RA APELA KIF19 NPR1 CNTFR ITGA1 CD302 FPGT-TNNI3K ST8SIA5 GUCY2D SOX21 ARHGAP10 EPHB6 ARHGAP6 PLXDC2 IFT46 RIPK4
PPP1R14C ADRA1A FIBCD1 CATSPERZ CDKAL1 TBC1D4 ZNF329 QSER1 EZHIP MCUB EPB41L4B JMY EPHX2 LIN7A NEIL3 ARHGAP44 SNTB1 ENPP4 CARD10 TAFA4 TMC5 CACNB4 RHOU LIPH LRRN2
GTSF1

Gene set: GSE242290 3 V 8 GLUTATHIONE HUMAN
Study: GSE242290
